App Ps1 Clustering Β-Amyloid GSE144746 1
Mus musculus, Enrichr library RNAseq Automatic GEO Signatures Mouse

Study: GSE144746
Set type: genes differentially expressed between conditions of a GEO RNA-seq study

Up-regulated or higher (250):
4933427G23Rik, 6430550D23Rik, 9330151L19Rik, 9930012K11Rik, Abcb1b, Acad9, Ace2, Acss1, Adamts15, Aifm3, Akap8l, Angpt1, Ankib1, Ano5, Ano6, Aox1, Ap5m1, Arhgap42, Asb7, Asprv1, Atg16l2, Atp10d, Atp13a4, Atp13a5, Bend7,
Bglap3, Bmp1, Btg1, C1s1, Ca8, Casp2, Casp8, Cbfb, Cbln4, Ccdc117, Ccdc122, Ccl28, Ccnl2, Cdc25b, Cdh19, Cdk2, Cdk2ap1rt, Ceacam2, Chic2, Chrd, Chsy1, Clcn4, Cmtm8, Col16a1, Col23a1,
Col4a5, Col5a1, Col5a2, Col6a1, Col7a1, Colec12, Cpeb1, Crebzf, Czib, Dcaf10, Dhx58, Diaph3, Dimt1, Dmrt2, Dnase1l1, Donson, Dsn1, Dtl, Dtx3l, Dync1i2, Egf, Egfl8, Egflam, Ehhadh, Elf1,
Emp2, Ercc8, Fam180a, Fam228b, Fancd2, Fgfbp3, Fgl2, Fhod1, Fibin, Flcn, Foxd1, Foxred1, Frem3, Galnt7, Gbp7, Gdap2, Glb1l, Gli1, Gm10053, Gm15459, Gm18908, Gm20458, GM21967, GM28048, Gm8186,
Gpc2, Gpi-ps, Gpr149, Gxylt2, Ppox, Hexd, Hgsnat, Hint3, Hmgb2, Hps5, Hypk, Igflr1, Ino80, Ints2, Irgm1, Itga10, Itgal, Itgbl1, Jade1, Katnbl1, Kctd14, Khdc4, Kiss1r, Klhl28, Krt73,
Krtcap3, Lepr, Lss, Ltk, Lyrm2, Man2a1, Marveld2, Mb21d2, Medag, Metap1d, Mettl18, Mks1, Mroh7, Mst1r, Mthfd2l, Narf, Ndufaf4, Ninl, Nkap, Nlrc3, Nlrc5, Nmbr, Nphp3, Npsr1, Nsmaf,
Nsun6, Otud1, Pals2, Parn, Pde5a, Pfkfb2, Phka2, Phldb2, Plod2, Pofut1, Polg2, Pon1, Ppfibp1, Ppp1r3b, Ppp2r1b, Pros1, Prpf38a, Prrx1, Pus7l, Pwp1, Pxdn, Rab11b-ps2, Rab30, Rad18, Ranbp3l,
Rasgrp4, Rbak, Rbm12b1, Rbm3, Pan2, Rgl2, Rgs11, Rimklb, Rnf207, Rnf213, Rsrp1, Rtp1, Samd9l, Scyl3, Semp2l1, Sla, Shc1, Slc15a2, Slc16a1, Slc16a11, Slc19a2, Slc2a9, Slc35b3, Slc6a20a, Spag16,
Spag6l, Spata6, Srsf2, St8sia4, Stac3, Stard5, Stard6, Stx16, Stx2, Stx3, Stxbp2, TAZ, Tcea1, Tgds, Tgtp1, Thap6, Thbs3, Tipin, Tmed5, Tmem165, Tmpo, Tnfaip8, Tnni3k, Tom1l1, Traf3ip2,
Trim12c, Trim25, Tspoap1, Tulp3, Twsg1, Ugdh, Ulk3, Vav2, Vegfa, Yap1, Zcchc10, Zfand4, Zfp119a, Zfp14, Zfp354a, Zfp433, Zfp53, Zfp606, Zfp692, Zfp738, Zfp945, Zfp966, Zgrf1, Znhit6, Zxdb

Down-regulated or lower (250):
Lbhd2, Ppp1r8, Alox5ap, Nectin1, Hunk, Sms-ps, Ncdn, Paqr4, Pola2, Emx1, Cfap144, Pnma8b, Klf13, Hapln4, Nlgn3, Atic, Olig1, Ddx19a, Rasd2, Trp53inp2, Plekhf1, Desi1, Ephb1, Xrcc3, Wdr89,
Tigar, Crabp1, Slc32a1, Gm5069, Csrp1, Fyn, Drd2, Calb2, Robo4, Dglucy, Zfp747, Drc11, Gprc5b, Nle1, Rhog, Gstp2, Pfn1, Umodl1, Gm13453, Fa2h, Sco2, Zswim4, Cited1, Rtn1, Prmt2ip,
Gm17509, Fndc5, Vdac2, Sfrp2, Nefm, Aldh3b2, Rundc1, Kcng4, Mroh2a, Lims2, Slc7a5, Mapt, Wipf3, Zdhhc14, Tspan31, Fam131c, Prr18, Scd3, Gm17455, Gm12350, Hs3st2, Rab40b, Cntn2, Gfra2, Lrmda,
Entpd4b, Vgf, Rpn2, Tmem14c, Gm15950, Sp9, Pdlim1, Spsb1, Slc9a9, Zfp553, Dusp14, Angptl1, Npnt, Ncam1, Mrpl22, Cap1, Galnt6, Gm12097, Adra2a, Cyp2s1, 5730409E04Rik, Amer3, Gm16581, Jdp2, Cdh22,
Nptx2, Pdyn, Zfp830, Kcnk13, Gpr68, Cspg4, Mcm3, Dnajc30, Gdf11, Gstm7, Ece1, Pacs2, 3110082J24Rik, Dlx1, Yipf2, Pwwp2b, Pa2g4, Slc30a2, Cyp4f14, Hba-a2, Lrrc10b, Ccdc184, Pacsin2, Pnma8c, Mchr1,
Dusp23, Pcdh8, Ankdd1b, Timm29, Rhob, Tmem130, Slc68a1, Gm11627, Bub3, Cacng4, Ret, Nkiras2, Afg1l, Gpn3, Slc43a2, Poli, Creld1, Lct, Rab11fip4, Ubap1l, Map6d1, Cryab, Arpc2, Smt3h2-ps4, Unc5b,
Chrnb2, Smarca4, CR974586.1, Mlec, Sez6l, Zbtb7c, Gm15387, Dnah10, Pllp, Mcm5, Nup62, Ttyh2, Pcp4, Hspa1a, Rps2-ps10, Ncbp3, Rufy1, Pycr1, Plekhb1, Pkp4, Sertad4, Irak2, Dusp10, Rnf223, Crcp,
1700020L24Rik, Mc4r, Tpst2, Gstp-ps, Med8, Casq1, Map4, Ccdc78, Cacng5, Snx3, Calr, Or51r1, Krt10, Cwc25, Itgb4, Tcf15, Alg12, Sez6l2, Dyrk3, Stx6, Slc52a2, Pex10, Cldn11, Ccnd1, Saxo4,
Rasd1, Stc2, Tmem266, Aars1, Mmel1, Aspdh, Parvb, Cyp2j12, Olig2, Nup50, Nog, Ubald2, Sack1d, Sgf29, Med27, Selplg, Slc6a16, F2rl1, Slc8a2, Myrf, Myh15, Gm17334, Pdxk, Dll3, Ubash3a,
Cxcl14, Inf2, Evc2, Mpv17l2, Olfml2b, Tspan7, Fam163b, Imp4, Rnf138rt1, Tgfa, Tmem121, Mical2, Capzb, Apex2, Lrrc61, Zfp341, Nhlh1, Dand5, Cdkn1a, Gm17383, Hdac8, Scly, Cyp2e1, Crh, Kazald1
